Organism: Homo sapiens
Source: Harmonizome dataset Carcinogenome Chemical Perturbation Carcinogenicity Signatures
Set type: small molecule perturbation
Association: gene-small molecule perturbation associations by differential expression of gene following small molecule perturbation
Measurement: gene expression by L1000 assay

Increased expression (4):
- DENND2D (DENN domain containing 2D)
- INTS3 (integrator complex subunit 3)
- SLC25A13 (solute carrier family 25 member 13)
- TBC1D31 (TBC1 domain family member 31)

Decreased expression (6):
- COG2 (component of oligomeric golgi complex 2)
- HMG20B (high mobility group 20B)
- KRT14 (keratin 14)
- PPP2R3C (protein phosphatase 2 regulatory subunit B''gamma)
- MAPKAPK3 (MAPK activated protein kinase 3)
- TUBA4A (tubulin alpha 4a)

Set: CRCGN017_MCF10A.TP53.M_24H:F05
c.i. acid red 114 33.82 um perturbation at 24 h in MCF10A.TP53.M (Carcinogenome)
